# Epha4 knockout mouse GSE34430 sample 1988

Organism: Mus musculus
Source: Enrichr library Gene Perturbations from GEO
Set type: genes differentially expressed after knockdown, knockout, mutation or overexpression of the named gene
Resource: http://www.ncbi.nlm.nih.gov/geo/

Up-regulated or higher (211):
Ackr5, ADH1C, Aebp1, Agpat4, Agt, Ahcy, Aif1l, Aldh1a2, Aplnr, Arhgap29, Asb1, Aspn, Atp13a5, Atp6v0d2, Avpr1a, Bbs12, Bche, Bicd1, Btg2, C10ORF10, C12ORF56, C2ORF76, C4ORF33, Caln1, Camp,
Ccl5, Ccr7, Cfh, Chrna4, Cldn1, Cnr2, Col6a1, Crabp2, Creld1, Crispld2, Ctse, Ddc, Dpp4, Dpt, Dusp10, Efemp1, Lbp, Faim2, Fam3d, Fbln1, Fbxl20, Fbxo44, Fhl2, Flrt2, Foxc2,
Fpr1, Fpr2, Fzd2, Gabrb2, Gas1, Gdf10, Gjb2, Gng8, Gpc3, Gpr26, Gsn, Gsta3, Ngb, H1f3, Hdhd3, Hhip, Hint3, Hmgcs2, Hormad1, Hoxa5, Hpcal1, Hpcal4, Ifi44, Ifit3, Igf2,
Igfbp5, Igfbp6, Il17c, Il34, Il36b, Irf7, Islr, Isyna1, Itgbl1, Itih2, Jam3, KIAA1598, Klhl4, Klk8, Krt222, Lepr, Lgals3bp, Lime1, Lmntd1, Lpar1, Lyve1, Map2k6, Mdh1b, Mfap5, Moxd1,
Mpz, Mpzl2, Msln, Myoc, Ndrg1, Nkain4, Nlrp4e, Nmb, Nphs2, Npr3, Ogn, Omd, Or10g7, Or2a14, Or2l13, Or2v2, OR2Z1, OR3A3, Or51e1, Or52b4, Or56b1, Or5a1, Or6b1, Or6c1, OR7D4,
Or8b12, Osr1, Padi2, Pak5, Pax4, Pcolce, Pdcd5, Pex5l, Phyhd1, Pkig, Plau, Polr1g, Rbp4, Prelp, Prg2, Prx, Ptch1, Ptgds, Pmp22, Rab37, Rab3c, Ranbp3l, Rcn3, Rdh5, Reln,
Retreg1, Rgs17, Rigi, Rimkla, Rmnd1, Rnf152, Samd12, Scn7a, Sec61b, Selenbp1, Selenok, SERPINB4, Serpind1, Sfrp4, Slc13a4, Slc18a3, Slc19a3, Slc1a3, Slc22a8, Slc26a7, Slc27a1, Slc47a1, Slc6a12, Slc6a13, Slc6a20b,
Slc7a11, Smoc2, Sncg, Sstr3, Stra6, Syngr3, Thsd4, Tmcc3, Tmem170, Tmem177, Tmem179, Tmt1a, Tnfsf10, Tnrc6c, Tox, Tpi1, Tppp3, Trim69, Tspan7, Tspan8, Tuba1a, Uaca, Ube2f, UGT1A4, Uxt,
Vtn, Wdfy1, Wdr5b, Zfp1, Zfp14, Zfp239, Zfp296, Zfp560, Zic2, ZNF43, ZNF443

Down-regulated or lower (389):
Grp Aasdhppt Abcc3 Abi3 Acer2 Acp1 Acta1 Acta2 Actn1 Acyp2 Adam19 Adam8 Adm Aif1 Aldh3b1 Alg5 Alkbh2 Alox5ap Ang Ankrd23 Anxa10 Anxa3 Ap2m1 Arg1 Arhgap1
Arhgap27 Arhgap30 Armcx5 Arpc3 Atg10 Atp2a1 Aurka B3gnt2 B3gnt3 Bak1 Bcl3 Bdkrb1 Bhlhb9 Bid Birc5 Blvrb Bst1 Btg3 Bub1 C11ORF68 C14ORF169 C15ORF48 C19ORF38 C1galt1c1 C1qbp
C1qtnf7 Ca8 Ca3 Cbr3 Ccl11 CCL13 Ccn1 Ccna2 Ccnb1 Ccnb2 Ccr1 Ccr2 Ccr5 Cd244a Cd300lf Cd302 Cd48 Cd5l Cd70 Cd93 Cdc20 Cdc42ep3 Cdca8 Cdkn3 Cebpb
Cer1 Cetn2 Cetn3 Ch25h Chchd4 Ciao2b Ckap2 Ckap2l Ckm Cks1b Clec4a2 Clec4d Clec4n Cnn2 Creg1 Crh Crybb1 Csf2rb Cxcl3 Cyp20a1 Cysltr1 Dab2 Dbf4 Ddx39a Denr
Des Dmac2l Dpm3 Dynlrb2 Dynlt2b Eif1ad Eif4a3 Emp3 Endog Epha4 Esd Exosc3 Exosc6 F13a1 Fabp3 Fabp4 Fabp5 Fam162a Fas Fermt3 Fut1 Gabarapl2 Gadd45a Gadd45b Gadd45g
Gal Gbp5 Gcnt1 Gcnt2 Rgs16 Gdf3 Gemin7 Gfpt2 Gimap1 Gins1 Gpatch8 Gpr146 Gpr84 Grwd1 Gstp1 Gsr H1f2 H3c8 H6pd Hal Has2 Hfe Higd1a HIST1H2BD Hmox1
Hoxc10 Hoxd10 Hspb3 Htr2b Htra3 Dap Icam1 Ier3ip1 Ifi30 Imp3 Igfbp2 Igfbp4 Il11 Il17ra Il1a Il1b Il36g Il4ra Inhba Itgam Itgb3bp Jtb Junb Kctd1 Kctd5
Kctd6 Kdelr3 Kifc1 Klk9 Krcc1 Larp4 Lcn2 Lcp2 Lilrb4a Lmcd1 Lpo Lrrc42 Lsm12 Lsm8 Ltb4r1 Ly96 Mb Mcm5 Mcm6 Mdfic Med10 Med28 Med29 Med30 Mgst1
Mki67 Mmp13 Mmp19 Mpst Mrpl22 Mrpl27 Mrpl40 Mrpl46 Mrpl51 Mrps6 MS4A6A Msr1 Mvp Myf6 Mylpf Nat8b-ps Ncf4 Ndufb10 Nek2 Ngf Nms Noazfp Myc Nol3 Nol7 Npl
Npy Nudt1 Nudt18 Nupr1 Oaz1 Or10a5 OR10G4 OR11L1 Or51a7 Or5ap2 Or5c1 Or9i1 Osmr Ostf1 Otulinl P2ry6 Paox Pbk Pcdhga2 Pcolce2 Pdcd10 Pdcd6 Pde6h Pdk4 Pf4
Pfn3 Pgap6 Pgk2 Pilra Pim1 Plaur Plk1 Plk4 Pole4 Pon3 Pou3f4 Ppcs Prnd Psme2 Pstpip1 Ptbp1 Pter Ptgr1 Ptgs2 Ptpn2 Ptx3 Pycard Rab32 Rab3il1 Rac2
Rap1b Rassf7 Rbm47 Rbm7 Riok2 Rln1 Rpl14 Rplp0 Rpp38 Rps27l Rrad Rrs1 Rxylt1 S100a4 S100a6 S1pr3 Saa1 Samd4b Sash3 Sbno2 Sdc1 Sec24d Sla Serpine1 Sertad1
Sgf29 Sgo2a Sgpp2 Siva1 Six2 Slamf7 Slc11a1 Slc16a3 Slc16a6 Slc39a14 Slc43a3 Slc66a3 Slc7a6os Slc7a7 Slc7a8 Slitrk6 Socs3 Socs4 Sord Xdh Sox18 Spa17 Spcs3 Spint1 Sprr1a Spsb3
Sra1 Stab1 Stard6 Steap4 Sting1 Stxbp3 Tacc3 Taf1d Taf9 Tagln Tagln2 Tbcc Tbxas1 Tcap Tceal5 Tcf19 Tfpi2 Tgfbi Tgm1 Tgm2 Thbs1 Ticam2 Tifab Timm8b Timp1
Tinf2 Tipin Tlr4 Tlr6 Tmem123 Tmem17 Tmem176a Tnc Tnfaip2 Tnfaip8l1 Tnfrsf12a Tnfrsf1a Tnfrsf1b Tnnc1 Tnni1 Tnni2 Tomm6 Top2a Trib1 Trp53rkb Tspo Tssc4 TSSK1B UGT1A3 Uhrf1
Usp1 Vav1 Vma22 Wdr70 Rad51 Ythdf2 Zbed3 Zfp354a Zfp639 ZNF665 ZNF761 Zwilch

Study: GSE34430
